Organism: Homo sapiens
Source: Harmonizome dataset CMAP Signatures of Differentially Expressed Genes for Small Molecules
Set type: small molecule perturbation
Association: gene-small molecule associations by differential expression of gene following small molecule perturbation
Measurement: gene expression by microarray

Increased expression (99):
ADAM22 TMEM8B ST3GAL5 EGFR FBXW10B KIF1A TXNRD3 ZNF93 NIPAL2 MAP7D3 HEXIM1 MAP3K5 DESI2 GRTP1 OR2F1 KAZALD1 PEX5L NMNAT2 BRS3 TACR1 SLC44A1 KRIT1 LONRF3 MAPRE2 KYNU
KCNB1 SVEP1 WRAP53 DAPK3 CD82 CACTIN LARP7 RPP25 BAIAP3 PTGER3 PTPN18 CCNT2 DGKE FKBP5 C1RL CHST11 GABBR2 ALDH1A2 MFAP3L FMOD HYAL3 TEF TAF6L TMEM259 TLE4
MMRN2 RARB TSPAN9 RNASE2 PSKH1 KLHL29 BTRC CDC42 MOBP SCG2 CCNO KIAA0930 IGHA1 KLHL25 HLA-DOA DLGAP4 PBX2 TRPM4 TRPV4 YY1 ZNF385D TSSK2 CSE1L GREM1 PQBP1
URB1 GRM8 SLC48A1 RAB31 ITGAL SCIN COL21A1 H4C4 GLP1R ABCC9 HNF4A PPP4R4 LAIR2 PTPRCAP PLIN2 MRM1 RAD50 IL36A ARTN CISH DST MYL4 ZSWIM1 RTN2

Decreased expression (99):
- A1CF (APOBEC1 complementation factor)
- AMBRA1 (autophagy and beclin 1 regulator 1)
- AMDHD2 (amidohydrolase domain containing 2)
- ANKRD40 (ankyrin repeat domain 40)
- ANKZF1 (ankyrin repeat and zinc finger peptidyl tRNA hydrolase 1)
- APOL6 (apolipoprotein L6)
- APPL1 (adaptor protein, phosphotyrosine interacting with PH domain and leucine zipper 1)
- ATP10D (ATPase phospholipid transporting 10D (putative))
- ATP7B (ATPase copper transporting beta)
- AXIN1 (axin 1)
- BAK1 (BCL2 antagonist/killer 1)
- BCL11B (BCL11 transcription factor B)
- BIK (BCL2 interacting killer)
- BMERB1 (bMERB domain containing 1)
- C1orf35 (chromosome 1 open reading frame 35)
- CAPN15 (calpain 15)
- CBR4 (carbonyl reductase 4)
- CDADC1 (cytidine and dCMP deaminase domain containing 1)
- CDH7 (cadherin 7)
- CDKN2D (cyclin dependent kinase inhibitor 2D)
- CFAP69 (cilia and flagella associated protein 69)
- CGREF1 (cell growth regulator with EF-hand domain 1)
- CPA4 (carboxypeptidase A4)
- ECM1 (extracellular matrix protein 1)
- EFNA3 (ephrin A3)
- EPPK1 (epiplakin 1)
- ERMAP (erythroblast membrane associated protein (Scianna blood group))
- FAM184A (family with sequence similarity 184 member A)
- FBXL7 (F-box and leucine rich repeat protein 7)
- GALT (galactose-1-phosphate uridylyltransferase)
- GFPT2 (glutamine--fructose-6-phosphate transaminase 2)
- GLCE (glucuronic acid epimerase)
- GPATCH3 (G-patch domain containing 3)
- H2AC13 (H2A clustered histone 13)
- H2AC14 (H2A clustered histone 14)
- HERC5 (HECT and RLD domain containing E3 ubiquitin protein ligase 5)
- HIRA (histone cell cycle regulator)
- HMG20A (high mobility group 20A)
- HOOK1 (hook microtubule tethering protein 1)
- HOXA7 (homeobox A7)
- IRAK4 (interleukin 1 receptor associated kinase 4)
- KIAA1549L (KIAA1549 like)
- KLHL28 (kelch like family member 28)
- KRT4 (keratin 4)
- LOC730101 (uncharacterized LOC730101)
- LRRC15 (leucine rich repeat containing 15)
- LRRC37A3 (leucine rich repeat containing 37 member A3)
- LY6G5C (lymphocyte antigen 6 family member G5C)
- LZTR1 (leucine zipper like post translational regulator 1)
- MAD1L1 (mitotic arrest deficient 1 like 1)
- MAST3 (microtubule associated serine/threonine kinase 3)
- MCTP1 (multiple C2 and transmembrane domain containing 1)
- MEIS1 (Meis homeobox 1)
- MPP3 (MAGUK p55 scaffold protein 3)
- MTMR12 (myotubularin related protein 12)
- NACA2 (nascent polypeptide associated complex subunit alpha 2)
- NR1H3 (nuclear receptor subfamily 1 group H member 3)
- NRSN2 (neurensin 2)
- NUDT2 (nudix hydrolase 2)
- NXPE3 (neurexophilin and PC-esterase domain family member 3)
- ODF2 (outer dense fiber of sperm tails 2)
- OR7E47P (olfactory receptor family 7 subfamily E member 47 pseudogene)
- ORAI3 (ORAI calcium release-activated calcium modulator 3)
- PHLDA3 (pleckstrin homology like domain family A member 3)
- PID1 (phosphotyrosine interaction domain containing 1)
- PIP5K1C (phosphatidylinositol-4-phosphate 5-kinase type 1 gamma)
- POM121 (POM121 transmembrane nucleoporin)
- PRR3 (proline rich 3)
- PTK6 (protein tyrosine kinase 6)
- PXMP4 (peroxisomal membrane protein 4)
- RAB3A (RAB3A, member RAS oncogene family)
- REV3L (REV3 like, DNA directed polymerase zeta catalytic subunit)
- RNF122 (ring finger protein 122)
- ROGDI (rogdi atypical leucine zipper)
- RPS17P5 (ribosomal protein S17 pseudogene 5)
- SASH1 (SAM and SH3 domain containing 1)
- SCN1B (sodium voltage-gated channel beta subunit 1)
- SEC61A2 (SEC61 translocon subunit alpha 2)
- SETBP1 (SET binding protein 1)
- SLC27A3 (solute carrier family 27 member 3)
- SLC35G2 (solute carrier family 35 member G2)
- SNUPN (snurportin 1)
- SREBF1 (sterol regulatory element binding transcription factor 1)
- STAG3L4 (STAG3 cohesin complex component like 4 (pseudogene))
- STEEP1 (STING1 ER exit protein 1)
- STX1A (syntaxin 1A)
- SUPT5H (SPT5 homolog, DSIF elongation factor subunit)
- TAF13 (TATA-box binding protein associated factor 13)
- TAGLN3 (transgelin 3)
- TBC1D19 (TBC1 domain family member 19)
- TMC5 (transmembrane channel like 5)
- TMC7 (transmembrane channel like 7)
- TNKS2 (tankyrase 2)
- TNRC6B (trinucleotide repeat containing adaptor 6B)
- TUBG2 (tubulin gamma 2)
- TWF2 (twinfilin actin binding protein 2)
- TXLNG (taxilin gamma)
- WDR37 (WD repeat domain 37)
- ZNF32 (zinc finger protein 32)

Set: bambuterol-5885
